Set: AB-04-NN16_10uM
Species: Homo sapiens
Database: Harmonizome dataset NIBR DRUG-seq U2OS MoA Box Gene Expression Profiles
Description: Dose=10uM, N,N'-(((1,1'-((Butane-1,4-diylbis(azanediyl))bis(carbonyl))bis(piperidine-4,1-diyl))bis(azanediyl))bis(iminomethylene))bis(3,5-diamino-6-chloropyrazine-2-carboxamide), Epithelial Sodium Channels (ENaC) Blockers targeting SCNN1A, SCNN1B, SCNN1D, SCNN1G (Novartis, 59291822)
Link: https://pubchem.ncbi.nlm.nih.gov/compound/59291822
Set type: drug perturbation
Association: gene-drug perturbation associations by differential expression of gene following drug perturbation
Measurement: gene expression by RNA-seq

Increased expression (51):
APRT, CST3, GAPDH, RPL18, PPDPF, COX8A, SCAND1, PUSL1, RPL28, SPIB, HSPB1, KRT17, GUK1, PHPT1, FAAP20, RPL18A, PAFAH1B3, RABAC1, GNAS, CDC20, MZT2B, MFAP2, LGALS1, LMNA, FAHD2A,
FBXW5, RPS15, CPNE1, PLIN3, MICOS13, LY6E, GADD45GIP1, MRPL13, CIB1, SELENOM, UBXN1, TSPO, GPS2, MYL6, IFITM3, NT5C, JOSD2, NDUFB7, VPS28, PIEZO1, PLOD1, LSM7, BOP1, MFGE8, MZT2A,
COX5B

Decreased expression (100):
- ZNHIT3 (zinc finger HIT-type containing 3)
- IPO11 (importin 11)
- ORC6 (origin recognition complex subunit 6)
- TPT1 (tumor protein, translationally-controlled 1)
- YBX3 (Y-box binding protein 3)
- DENND3 (DENN domain containing 3)
- ERH (ERH mRNA splicing and mitosis factor)
- PCLO (piccolo presynaptic cytomatrix protein)
- SRSF9 (serine and arginine rich splicing factor 9)
- NHSL2 (NHS like 2)
- SUN3 (Sad1 and UNC84 domain containing 3)
- RPL6 (ribosomal protein L6)
- TARDBP (TAR DNA binding protein)
- CYB5A (cytochrome b5 type A)
- NIFK (nucleolar protein interacting with the FHA domain of MKI67)
- NDN (necdin, MAGE family member)
- HIF1A (hypoxia inducible factor 1 subunit alpha)
- METTL9 (methyltransferase 9, His-X-His N1(pi)-histidine)
- LRRC37B (leucine rich repeat containing 37B)
- YY1 (YY1 transcription factor)
- LANCL1 (LanC like glutathione S-transferase 1)
- STAT1 (signal transducer and activator of transcription 1)
- ARPC5 (actin related protein 2/3 complex subunit 5)
- C21orf91 (chromosome 21 open reading frame 91)
- NPM1 (nucleophosmin 1)
- PTMA (prothymosin alpha)
- PDCD5 (programmed cell death 5)
- EIF4G2 (eukaryotic translation initiation factor 4 gamma 2)
- CAV1 (caveolin 1)
- ELAVL1 (ELAV like RNA binding protein 1)
- CDC6 (cell division cycle 6)
- RPS23 (ribosomal protein S23)
- RXYLT1 (ribitol xylosyltransferase 1)
- FBXO11 (F-box protein 11)
- MTHFD2 (methylenetetrahydrofolate dehydrogenase (NADP+ dependent) 2, methenyltetrahydrofolate cyclohydrolase)
- TUBB6 (tubulin beta 6 class V)
- FSTL1 (follistatin like 1)
- RPS3A (ribosomal protein S3A)
- CPNE3 (copine 3)
- APPBP2 (amyloid beta precursor protein binding protein 2)
- RBM3 (RNA binding motif protein 3)
- PSMD6 (proteasome 26S subunit, non-ATPase 6)
- GTF3A (general transcription factor IIIA)
- ST13 (ST13 Hsp70 interacting protein)
- RNPS1 (RNA binding protein with serine rich domain 1)
- VIPAS39 (VPS33B interacting protein, apical-basolateral polarity regulator, spe-39 homolog)
- DCBLD1 (discoidin, CUB and LCCL domain containing 1)
- MSH6 (mutS homolog 6)
- TPMT (thiopurine S-methyltransferase)
- GTF2A2 (general transcription factor IIA subunit 2)
- CRLF3 (cytokine receptor like factor 3)
- KLHL2 (kelch like family member 2)
- EEF1A1 (eukaryotic translation elongation factor 1 alpha 1)
- EIF5 (eukaryotic translation initiation factor 5)
- FIP1L1 (factor interacting with PAPOLA and CPSF1)
- IER3IP1 (immediate early response 3 interacting protein 1)
- SUMO2 (small ubiquitin like modifier 2)
- RAN (RAN, member RAS oncogene family)
- C6orf62 (chromosome 6 open reading frame 62)
- COMMD3 (COMM domain containing 3)
- BEX2 (brain expressed X-linked 2)
- SUB1 (SUB1 regulator of transcription)
- YWHAG (tyrosine 3-monooxygenase/tryptophan 5-monooxygenase activation protein gamma)
- TAF9 (TATA-box binding protein associated factor 9)
- IER5 (immediate early response 5)
- JAK1 (Janus kinase 1)
- TPM1 (tropomyosin 1)
- B2M (beta-2-microglobulin)
- MED21 (mediator complex subunit 21)
- EIF3L (eukaryotic translation initiation factor 3 subunit L)
- ARHGAP29 (Rho GTPase activating protein 29)
- DONSON (DNA replication fork stabilization factor DONSON)
- CNIH1 (cornichon family member 1)
- RPL12 (ribosomal protein L12)
- KMT5B (lysine methyltransferase 5B)
- RPS8 (ribosomal protein S8)
- PPA1 (inorganic pyrophosphatase 1)
- TRIM11 (tripartite motif containing 11)
- PTPMT1 (protein tyrosine phosphatase mitochondrial 1)
- TMEM33 (transmembrane protein 33)
- HP1BP3 (heterochromatin protein 1 binding protein 3)
- RCAN2 (regulator of calcineurin 2)
- TCP1 (t-complex 1)
- TRMT5 (tRNA methyltransferase 5)
- XPO1 (exportin 1)
- ABHD10 (abhydrolase domain containing 10, depalmitoylase)
- SPTLC1 (serine palmitoyltransferase long chain base subunit 1)
- UQCRH (ubiquinol-cytochrome c reductase hinge protein)
- HAUS5 (HAUS augmin like complex subunit 5)
- C8orf88 (chromosome 8 open reading frame 88)
- DHRS2 (dehydrogenase/reductase 2)
- UBE2F (ubiquitin conjugating enzyme E2 F (putative))
- SRSF3 (serine and arginine rich splicing factor 3)
- STAMBP (STAM binding protein)
- TRIAP1 (TP53 regulated inhibitor of apoptosis 1)
- TMEM14A (transmembrane protein 14A)
- ELMO2 (engulfment and cell motility 2)
- PCID2 (PCI domain containing 2)
- SSU72 (SSU72 homolog, RNA polymerase II CTD phosphatase)
- CDKN2C (cyclin dependent kinase inhibitor 2C)
